Organism: Homo sapiens
Source: DSigDB
Evidence: expression signature from Connectivity Map microarrays

Down in MCF7 cells (2):
- TFRC (transferrin receptor)
- ALAS1 (5'-aminolevulinate synthase 1)

Up in MCF7 cells (1):
HMOX1

Down in PC3 cells (3):
ALAS1, HK2, TFRC

Up in PC3 cells (1):
HMOX1

Compound: quinidine
